Gene set: Capivasertib_SW 900
Species: Homo sapiens
Database: Harmonizome dataset Tahoe Therapeutics Tahoe 100M Perturbation Atlas
Description: Capivasertib perturbation in SW 900 cell line (Tahoe Therapeutics)
Set type: drug perturbation
Association: gene-drug perturbation associations by differential expression of gene following drug perturbation
Measurement: gene expression by RNA-seq

Increased expression (100):
- EXT1 (exostosin glycosyltransferase 1)
- SMAD3 (SMAD family member 3)
- HIVEP2 (HIVEP zinc finger 2)
- CRIM1 (cysteine rich transmembrane BMP regulator 1)
- SMYD3 (SET and MYND domain containing 3)
- HMGA2 (high mobility group AT-hook 2)
- TMEM156 (transmembrane protein 156)
- ATP2B4 (ATPase plasma membrane Ca2+ transporting 4)
- SHB (SH2 domain containing adaptor protein B)
- NPAS2 (neuronal PAS domain protein 2)
- SEPTIN9 (septin 9)
- CDH11 (cadherin 11)
- PELO (pelota mRNA surveillance and ribosome rescue factor)
- DOCK5 (dedicator of cytokinesis 5)
- PALLD (palladin, cytoskeletal associated protein)
- ZC3H12C (zinc finger CCCH-type containing 12C)
- LOXL2 (lysyl oxidase like 2)
- OSMR (oncostatin M receptor)
- ANKRD28 (ankyrin repeat domain 28)
- ZSWIM6 (zinc finger SWIM-type containing 6)
- GALNT2 (polypeptide N-acetylgalactosaminyltransferase 2)
- SLC6A6 (solute carrier family 6 member 6)
- SVIL (supervillin)
- HSPA8 (heat shock protein family A (Hsp70) member 8)
- CCSER1 (coiled-coil serine rich protein 1)
- HSP90AA1 (heat shock protein 90 alpha family class A member 1)
- BICD1 (BICD cargo adaptor 1)
- DCBLD2 (discoidin, CUB and LCCL domain containing 2)
- ITGA2 (integrin subunit alpha 2)
- CAB39 (calcium binding protein 39)
- PITPNC1 (phosphatidylinositol transfer protein cytoplasmic 1)
- FHL2 (four and a half LIM domains 2)
- VCL (vinculin)
- SAMD4A (sterile alpha motif domain containing 4A)
- PLEC (plectin)
- ABR (ABR activator of RhoGEF and GTPase)
- TCIM (transcriptional and immune response regulator)
- RASAL2 (RAS protein activator like 2)
- HERC4 (HECT and RLD domain containing E3 ubiquitin protein ligase 4)
- RFFL (ring finger and FYVE like domain containing E3 ubiquitin protein ligase)
- GLIS3 (GLIS family zinc finger 3)
- NRIP1 (nuclear receptor interacting protein 1)
- ITGB5 (integrin subunit beta 5)
- RANBP17 (RAN binding protein 17)
- VEGFC (vascular endothelial growth factor C)
- TOM1L2 (target of myb1 like 2 membrane trafficking protein)
- ITGA3 (integrin subunit alpha 3)
- MAML2 (mastermind like transcriptional coactivator 2)
- ARHGAP42 (Rho GTPase activating protein 42)
- TBC1D8 (TBC1 domain family member 8)
- SIPA1L1 (signal induced proliferation associated 1 like 1)
- RSPRY1 (ring finger and SPRY domain containing 1)
- RNASE12 (ribonuclease A family member 12 (inactive))
- FNDC3A (fibronectin type III domain containing 3A)
- EFNA5 (ephrin A5)
- SPSB1 (splA/ryanodine receptor domain and SOCS box containing 1)
- MAP1B (microtubule associated protein 1B)
- FRY (FRY microtubule binding protein)
- PHC2 (polyhomeotic homolog 2)
- LTBP1 (latent transforming growth factor beta binding protein 1)
- TSHZ2 (teashirt zinc finger homeobox 2)
- LRMDA (leucine rich melanocyte differentiation associated)
- SEMA4A (semaphorin 4A)
- SH3KBP1 (SH3 domain containing kinase binding protein 1)
- LIMCH1 (LIM and calponin homology domains 1)
- YLPM1 (YLP motif containing 1)
- TGFBR2 (transforming growth factor beta receptor 2)
- DUSP6 (dual specificity phosphatase 6)
- NTN4 (netrin 4)
- EIF2AK2 (eukaryotic translation initiation factor 2 alpha kinase 2)
- ANKRD17 (ankyrin repeat domain 17)
- DUSP5 (dual specificity phosphatase 5)
- ZNF160 (zinc finger protein 160)
- N4BP2L2 (NEDD4 binding protein 2 like 2)
- RASD1 (ras related dexamethasone induced 1)
- ABL2 (ABL proto-oncogene 2, non-receptor tyrosine kinase)
- ARID5B (AT-rich interaction domain 5B)
- CLIP2 (CAP-Gly domain containing linker protein 2)
- PRKCE (protein kinase C epsilon)
- MAP3K9 (mitogen-activated protein kinase kinase kinase 9)
- SUPT6H (SPT6 homolog, histone chaperone and transcription elongation factor)
- EREG (epiregulin)
- FAT1 (FAT atypical cadherin 1)
- LYST (lysosomal trafficking regulator)
- MIPOL1 (mirror-image polydactyly 1)
- MAPKAPK2 (MAPK activated protein kinase 2)
- UPF2 (UPF2 regulator of nonsense mediated mRNA decay)
- CAPN2 (calpain 2)
- MAPK8 (mitogen-activated protein kinase 8)
- RBMS1 (RNA binding motif single stranded interacting protein 1)
- ATXN1 (ataxin 1)
- ATP2B1 (ATPase plasma membrane Ca2+ transporting 1)
- DDX5 (DEAD-box helicase 5)
- NFATC2 (nuclear factor of activated T cells 2)
- SGMS2 (sphingomyelin synthase 2)
- AGO2 (argonaute RISC catalytic component 2)
- AEBP2 (AE binding protein 2)
- SGMS1 (sphingomyelin synthase 1)
- ANTXR2 (ANTXR cell adhesion molecule 2)
- TAS2R14 (taste 2 receptor member 14)

Decreased expression (100):
- PTMA (prothymosin alpha)
- HSP90B1 (heat shock protein 90 beta family member 1)
- GAPDH (glyceraldehyde-3-phosphate dehydrogenase)
- PTGS2 (prostaglandin-endoperoxide synthase 2)
- HSPA5 (heat shock protein family A (Hsp70) member 5)
- CYP1B1 (cytochrome P450 family 1 subfamily B member 1)
- VIM (vimentin)
- RBPJ (recombination signal binding protein for immunoglobulin kappa J region)
- NAMPT (nicotinamide phosphoribosyltransferase)
- NDRG1 (N-myc downstream regulated 1)
- HILPDA (hypoxia inducible lipid droplet associated)
- CXCL8 (C-X-C motif chemokine ligand 8)
- FTL (ferritin light chain)
- ERO1A (endoplasmic reticulum oxidoreductase 1 alpha)
- PABPC1 (poly(A) binding protein cytoplasmic 1)
- ZFP36L1 (ZFP36 like 1 zinc finger CCCH-type)
- CANX (calnexin)
- TMSB10 (thymosin beta 10)
- PLIN2 (perilipin 2)
- P4HB (prolyl 4-hydroxylase subunit beta)
- IFI27 (interferon alpha inducible protein 27)
- RPS6 (ribosomal protein S6)
- NUCKS1 (nuclear casein kinase and cyclin dependent kinase substrate 1)
- P4HA1 (prolyl 4-hydroxylase subunit alpha 1)
- TPT1 (tumor protein, translationally-controlled 1)
- ARID4B (AT-rich interaction domain 4B)
- SOD2 (superoxide dismutase 2)
- HSP90AB1 (heat shock protein 90 alpha family class B member 1)
- FTH1 (ferritin heavy chain 1)
- S100A6 (S100 calcium binding protein A6)
- RBM39 (RNA binding motif protein 39)
- RNF145 (ring finger protein 145)
- SEPTIN7 (septin 7)
- SPAG9 (sperm associated antigen 9)
- RTN4 (reticulon 4)
- B2M (beta-2-microglobulin)
- IGFBP3 (insulin like growth factor binding protein 3)
- CD109 (CD109 molecule)
- KMT2E (lysine methyltransferase 2E (inactive))
- PKM (pyruvate kinase M1/2)
- GBE1 (1,4-alpha-glucan branching enzyme 1)
- RPL35A (ribosomal protein L35a)
- UBR5 (ubiquitin protein ligase E3 component n-recognin 5)
- WAC (WW domain containing adaptor with coiled-coil)
- LDHA (lactate dehydrogenase A)
- CENPF (centromere protein F)
- FN1 (fibronectin 1)
- NPEPPS (aminopeptidase puromycin sensitive)
- NAP1L1 (nucleosome assembly protein 1 like 1)
- YWHAZ (tyrosine 3-monooxygenase/tryptophan 5-monooxygenase activation protein zeta)
- RPS24 (ribosomal protein S24)
- ACBD3 (acyl-CoA binding domain containing 3)
- LCORL (ligand dependent nuclear receptor corepressor like)
- WDR45B (WD repeat domain 45B)
- SQSTM1 (sequestosome 1)
- PDIA3 (protein disulfide isomerase family A member 3)
- TFG (trafficking from ER to golgi regulator)
- TMSB4X (thymosin beta 4 X-linked)
- BNIP3L (BCL2 interacting protein 3 like)
- TOP2A (DNA topoisomerase II alpha)
- SCD (stearoyl-CoA desaturase)
- RICTOR (RPTOR independent companion of MTOR complex 2)
- PGK1 (phosphoglycerate kinase 1)
- MARCHF6 (membrane associated ring-CH-type finger 6)
- ZNF292 (zinc finger protein 292)
- RAB6A (RAB6A, member RAS oncogene family)
- HLA-B (major histocompatibility complex, class I, B)
- GOLGA4 (golgin A4)
- CADM1 (cell adhesion molecule 1)
- PCBP2 (poly(rC) binding protein 2)
- HMGB3 (high mobility group box 3)
- TRA2A (transformer 2 alpha homolog)
- HELZ (helicase with zinc finger)
- MAP4K4 (mitogen-activated protein kinase kinase kinase kinase 4)
- KDM5B (lysine demethylase 5B)
- IER3 (immediate early response 3)
- CALU (calumenin)
- WSB1 (WD repeat and SOCS box containing 1)
- MATR3 (matrin 3)
- CNOT2 (CCR4-NOT transcription complex subunit 2)
- BIRC6 (baculoviral IAP repeat containing 6)
- RPS12 (ribosomal protein S12)
- DDIT4 (DNA damage inducible transcript 4)
- RAB1A (RAB1A, member RAS oncogene family)
- RPS25 (ribosomal protein S25)
- NUP58 (nucleoporin 58)
- ANLN (anillin, actin binding protein)
- OGA (O-GlcNAcase)
- CALR (calreticulin)
- XPO1 (exportin 1)
- RYBP (RING1 and YY1 binding protein)
- UBC (ubiquitin C)
- PDIA6 (protein disulfide isomerase family A member 6)
- COPA (coat protein complex I subunit alpha)
- KMT2C (lysine methyltransferase 2C)
- RIOK3 (RIO kinase 3)
- UBA6 (ubiquitin like modifier activating enzyme 6)
- RLF (RLF zinc finger)
- MRPS6 (mitochondrial ribosomal protein S6)
- UGCG (UDP-glucose ceramide glucosyltransferase)
